Organism: Homo sapiens
Source: Enrichr library LINCS L1000 Chem Pert
Set type: genes differentially expressed after treatment with a drug or compound
Resource: https://clue.io/

Up-regulated or higher (81):
ABCF2, ACSF2, ACTG1, ADCY2, ADH5, ALG12, ANP32A, AP3D1, APEH, APOE, ARHGEF6, ASRGL1, BAZ2A, C1QA, C1QB, C2CD5, CASP1, CAV1, CAV2, CBLL1, CCL18, CCL25, CCND1, CDHR1, CHRNG,
CLN5, CNPY4, CNTN1, COL8A2, CRLF2, CROCC, CRY2, CRYGB, CRYGC, CTRB2, CYP2R1, CYP2W1, DAXX, DNAJC16, DRD2, EFCAB11, EMC7, EPAS1, ERLIN1, FBXL6, FOXC2, FUT1, GGCX, GNL3L, GRID2,
HCRT, HEMK1, HOMER2, HSD17B11, IDUA, JUN, LDB3, LINC00574, MAIP1, MCM3, NEU2, NFATC3, NUDT21, OTOF, PDE4DIP, PPP1R14B, PPP3CB, PSMB5, PTK2B, SGF29, SIKE1, SLC27A3, SNCA, TCF7, UBE2C,
UTP25, VIPAS39, WASHC3, YME1L1, ZNF148, ZNF83

Down-regulated or lower (45):
ADGRB1 AGGF1 ANKRD12 ARAP3 ARL1 AVPR1A BABAM2 BAHD1 BCL6 BNC2 C6orf62 CAMLG CCL5 CCL8 CD81 CES3 CHRNA5 CLDN11 CNOT4 DCUN1D4 DDX3X DUSP3 EED EP300 ERAP1
FGFR2 FOLH1 HARS1 HSD17B12 HSP90AA1 IKBKE ITGA5 ITGA6 ITGB4 LSR MAPKAPK2 MELK NRCAM OGFOD3 RUVBL1 SESN1 SYPL1 TMEM242 TOR1A ZNF10

Gene list: CPC006 PC3 24H-pnu 74654-80.0
